# BRD-K68246049_-666_MCF7_6.0_h_10.0_um

Organism: Homo sapiens
Source: Harmonizome dataset LINCS L1000 CMAP Signatures of Differentially Expressed Genes for Small Molecules
Set type: small molecule perturbation
Association: gene-small molecule associations by differential expression of gene following small molecule perturbation
Measurement: gene expression by L1000 assay

Increased expression (40):
1060P11.3, ATP1B1, CAMK2N1, COPA, CYP4B1, ELF3, EPB41L3, EZR, FABP4, FNDC3B, FOXO3, GPM6B, HOXA5, HOXB2, HPGD, IFI44L, IGFBP3, IGKC, IGL, KAZN, LAMB1, MAN1A1, MCL1, NDRG1, NRIP1,
RAB11FIP1, RAP1GAP, RNASE1, RND3, SCNN1A, SEL1L3, SIK1, SKAP2, SLC6A8, SMAD3, TNFAIP2, TPD52, TSC22D3, TSKU, VCAN

Decreased expression (21):
- LTF (lactotransferrin)
- LCN2 (lipocalin 2)
- MT1X (metallothionein 1X)
- SC5D (sterol-C5-desaturase)
- IGFBP1 (insulin like growth factor binding protein 1)
- RAD51C (RAD51 paralog C)
- GREB1 (growth regulating estrogen receptor binding 1)
- CFB (complement factor B)
- TSPYL5 (TSPY like 5)
- MT1E (metallothionein 1E)
- TFPI (tissue factor pathway inhibitor)
- TSPAN8 (tetraspanin 8)
- CEMIP (cell migration inducing hyaluronidase 1)
- LGR5 (leucine rich repeat containing G protein-coupled receptor 5)
- PCDH9 (protocadherin 9)
- KCNMA1 (potassium calcium-activated channel subfamily M alpha 1)
- PCP4 (Purkinje cell protein 4)
- SQOR (sulfide quinone oxidoreductase)
- IDI1 (isopentenyl-diphosphate delta isomerase 1)
- CCND1 (cyclin D1)
- IKZF1 (IKAROS family zinc finger 1)
